# CPC013 MCF7 24H-mls-0315872.0001-10.0

Organism: Homo sapiens
Source: Enrichr library LINCS L1000 Chem Pert
Set type: genes differentially expressed after treatment with a drug or compound
Resource: https://clue.io/

Up-regulated or higher (45):
- ABAT (4-aminobutyrate aminotransferase)
- ABCA1 (ATP binding cassette subfamily A member 1)
- ADH5 (alcohol dehydrogenase 5 (class III), chi polypeptide)
- ALDOB (aldolase, fructose-bisphosphate B)
- AMDHD2 (amidohydrolase domain containing 2)
- AMT (aminomethyltransferase)
- AMZ2 (archaelysin family metallopeptidase 2)
- ANKRD12 (ankyrin repeat domain 12)
- APBB2 (amyloid beta precursor protein binding family B member 2)
- B3GALT1 (beta-1,3-galactosyltransferase 1)
- BNC2 (basonuclin zinc finger protein 2)
- BRAP (BRCA1 associated protein)
- CASKIN2 (CASK interacting protein 2)
- CD40 (CD40 molecule)
- CD47 (CD47 molecule)
- CD81 (CD81 molecule)
- CDHR1 (cadherin related family member 1)
- CLN3 (CLN3 lysosomal/endosomal transmembrane protein, battenin)
- DTL (denticleless E3 ubiquitin protein ligase adapter)
- EP300 (EP300 lysine acetyltransferase)
- ERAP1 (endoplasmic reticulum aminopeptidase 1)
- ERGIC3 (ERGIC and golgi 3)
- ERLIN1 (ER lipid raft associated 1)
- FLJ42627 (uncharacterized LOC645644)
- HNRNPF (heterogeneous nuclear ribonucleoprotein F)
- KANSL1L (KAT8 regulatory NSL complex subunit 1 like)
- KCND3 (potassium voltage-gated channel subfamily D member 3)
- LOC100170939
- LOC389906
- LOXL1 (lysyl oxidase like 1)
- MBNL2 (muscleblind like splicing regulator 2)
- METTL4 (methyltransferase 4, N6-adenosine)
- MISP (mitotic spindle positioning)
- NFX1 (nuclear transcription factor, X-box binding 1)
- NOC2L (NOC2 like nucleolar associated transcriptional repressor)
- PROS1 (protein S)
- PRR5 (proline rich 5)
- PTK2B (protein tyrosine kinase 2 beta)
- RPAP1 (RNA polymerase II associated protein 1)
- SMC1A (structural maintenance of chromosomes 1A)
- SNHG20 (small nucleolar RNA host gene 20)
- SYNGR3 (synaptogyrin 3)
- TMEM165 (transmembrane protein 165)
- TMEM258 (transmembrane protein 258)
- USP14 (ubiquitin specific peptidase 14)

Down-regulated or lower (20):
- CAPN10 (calpain 10)
- CCDC33 (coiled-coil domain containing 33)
- TSPAN6 (tetraspanin 6)
- TAX1BP1 (Tax1 binding protein 1)
- MNAT1 (MNAT1 component of CDK activating kinase)
- OXA1L (OXA1L mitochondrial inner membrane insertase)
- GGCX (gamma-glutamyl carboxylase)
- ATF5 (activating transcription factor 5)
- CD7 (CD7 molecule)
- MOG (myelin oligodendrocyte glycoprotein)
- DLEC1 (DLEC1 cilia and flagella associated protein)
- CDK16 (cyclin dependent kinase 16)
- DCP1A (decapping mRNA 1A)
- DDX19A (DEAD-box helicase 19A)
- PEX11A (peroxisomal biogenesis factor 11 alpha)
- APOE (apolipoprotein E)
- CCDC40 (coiled-coil domain 40 molecular ruler complex subunit)
- RAI14 (retinoic acid induced 14)
- P2RY13 (purinergic receptor P2Y13)
- NALF2 (NALCN channel auxiliary factor 2)
